Organism: Rattus norvegicus
Source: Enrichr library DrugMatrix
Set type: genes differentially expressed in rat or human cells and tissues after a compound
Resource: https://ntp.niehs.nih.gov/drugmatrix/

Up-regulated or higher (287):
LOC679725, Acsm2, 2610318N02Rikl, Prdx1, Tbca, Rida, Slc25a25, Ndufa10l1, Eif3h, Slc10a1, Sod1, Tcp1, Ndufb7, Copz1, Slc27a3, Ivns1abp, Adtrp, Ndufb5, Rps3a, Urod, Cd14, Pnp, HIAT1, Phb2, Uso1,
Ddc, Aox1, Enpp3, Orm1, Ccz1, Ctsh, Etfb, Sdhb, Gamt, Pkp2, Rps6, Rpl23, Tmed9, C9h2orf69, Hprt1, LOC366772, Sub1, Gstt3, Eef2, Nudt4, Xpc, Nit1, Ptcd3, Cxcl1, Tars1,
Pnpla2, Ang, Atp5mc1, Tmem205, Tfap2a, Ccs, Ybx1, Serpina10, Cops4, Mtch2, Eef1b2, Gpat4, Tcea3, Aadac, Gars1, Rnls, Ndufa3, Hypk, Pex5, Bckdhb, RGD1565157, Pfkfb1, Dock1, Cpb2, Serpina3c,
Apoo, Laptm4b, Gsr, Nupr1, C5h1orf50, UGT1A6, Nme1, Pccb, Avpr1a, Pbld1, Tgoln2, Ccdc141, Cyp3a18, Apoa2, Luc7l2, Acox2, Sod2, Macrod1, Zc3h15-ps3, Acss2, Chpt1, Selenbp1, Rps19, Rbbp7, Pxmp4,
Derl1, Zfp354a, Polg2, Tsku, Hnrnpm, Gc, Slc37a4, Samm50, Gbe1, Ehhadh, Pah, Rps20, Hrg, Mif, Cdv3l1, Acaa2, Atg12, Cd302, Gstm1, Gsta3, Fmo5, Hspa5, Upb1, Auh, Inmt, Cyp3a23-3a1,
Hacl1, Abcb11, Tst, Acaa1b, Spcs3, Atp5po, Wdr83os, Rpl6, Tmed7, Creg1, Tmem97, Stat3, Gckr, Plpp5, Furin, Trpm7, Nop10, Pcca, Thnsl2, Serp1, Nsun2, Decr1, Eif2s1, Acsl4, Cldn3,
Ufl1, RGD1564906, Nqo1, Irak1, Echdc2, Lamp1, Ube2b, Napa, RGD1309362, Ugdh, Gsta2, Ndufb11, Ethe1, Bri3, Rcl1, Ppp2cb, Stt3b, Ppcs, Rnase4, Cyp7a1, Apoa5, Ahcy, Cox7b, Dpp4, Pacc1,
Acly, Yars1, Atp5f1c, Mtss1, Tmt1a, Uqcrh, Echdc1, Ube2g2, Zfand6, Cops9, Fabp1, Cavin3, Atp5mc3, Cyp2c6, Smyd2, Usp3, Rps8, Cyb5a, Fads2, Nit2, Akr7a3, Dao, Mfsd2a, Klkb1, Vdac3,
Ftcd, Cyp2j3, Rpl10, Aldh3a2, Enc1, Pmpca, Chdh, Rmnd5a, Cyp2a2, Fam98a, Bkgd, Tm9sf2, Psme2, Snx5, Il6r, Cisd1, Nop9, Pitpnb, Snw1, Vdac2, C1qbp, Trappc13, Hnrnpk, Aldh6a1, Atp1b1,
Clybl, Sds, Ugp2, As3mt, Slco2b1, Fasn, Atp5f1a, Aadat, Cnn3, Dhrs1, Amfr, Ptgr1, Ltap1, Atp6ap2, Apoc1, Pitrm1, Glyatl2, Cyp51, Abat, Stau1, Fgf2, HSD3B, Ptpn21, Echs1, Emc3,
Lypla1, Ivd, Aifm1, Rsl1d1, Cdc50a, Me1, Dnajb9, Fh, Tm4sf4, Ephx1, Slc22a18, Cars1, Ttn, Fetub, Tmem134, Plekhb1, St3gal6, Klf9, Optn, Trak2, Cpt1a, Ebpl, Mgst1, Retreg1, Pxmp2,
Kdelr1, Pgrmc1, Ankrd13c, Lurap1l, Reep6, Hhex, Apoe, Acat1, Txn1, Kmo, Chmp5

Down-regulated or lower (313):
Abcc2, Abcc6, Abhd2, Abhd8, Abi1, Abtb2, Acadm, Acads, Acox1, Acp2, Acsl1, Acta2, Adamts1, Adi1, Adipor2, Adora3, Adra2b, Agpat2, Agt, Akap4, Akr1a1, Akr1c14, Alb, Amacr, Apcs,
Apoa1, Arhgef19, Asgr1, Asgr2, Asic3, Atf3, Atp5mc2, Atp6v1c1, Azgp1, Baat, Banf1, Bola1, Bsg, Btg2, C13h1orf115, C18h18orf32, C1qa, C1qb, C1qc, C4bpa, C4bpb, C9, Ca3, Canx, Cbs,
Ccdc47, Ccdc80, Ccl6, Cd74, Cdipt, Cdk1, CES5, Cisd3, Clu, Cmbl, Comt, Cpn1, Creld2, Csrp1, Ctdsp1, Cth, Ctla2a, Ctsf, Cxcl12, Cxcl9, Cxxc5, Cycs, Cyp1a2, Cyp2c22, Cyp2e1,
Cyp4f6, Dab2ip, Ddx1, Depp1, Dgat2, Diaph1, Dio1, Dmgdh, Dnajc15, Dnase1l3, Dnpep, Dpm2, Dpyd, Dusp2, Ei24, Eif5, Elovl1, Ephx2, Erp29, F10, Fabp7, Fahd2a, Fam32a, Fbp1, Fbxo9,
Fcgrt, Fcna, Fkbp1a, Fmo1, Fos, Fth1, G0s2, Gadd45a, Gchfr, Gck, Ghdc, Gjb1, Gk, Glod5, Glul, Gnmt, Grhpr, Grpel1, Gucy1b2, H1f0, Hadh, Hal, Hao2, Herpud1, Hmga2,
Hmgb2, Hp, Hsd17b6, Hsd3b7, Hspa8, Hspe1, Ibsp, Id2, Id3, Igfbp3, Inhbe, Insig2, Isca2, Itih3, Itih4, Jchain, Jun, Kcna2, Khk, Klf6, Kynu, Lage3, Lcat, Ldha, Ldhal1,
Lipc, LOC100125365, LOC120101643, LOC685548, Lrp1, Ltbp4, Macroh2a1, Manf, Map2k5, Marchf6, Mbl1, Mdh2, Med1, Mgat1, Mgmt, Mmp2, Mpc1, Mpnd, Mpst, Mrfap1, Mrpl15, Mrpl16, Mrpl28, Mrps12, Mrps23,
Mrps5, Msmo1, Msrb1, Mtarc2, Mtx2, Mxd4, Ndufb10, Ndufb8, Nedd8, Nfe2l2, Nfib, Nipsnap1, Nlgn2, Notch2, Npc2, Nptxr, Nr0b2, Nr1h3, Nrep, Nubp1, Oaf, Pck1, Pdia4, Pdia5, Pecr,
Pemt, Pfdn5, Pgap6, Phlda3, Pkig, Pklr, Plbd2, Plg, Plk2, Pmvk, Pnrc1, Pon1, Popdc2, Ppa1, Ppp1r3c, Prdx4, Proc, Psma4, Psmb4, Psmc2, Psmc5, Pts, Pttg1ip, Rack1, Raly,
Rarres2, Rb1, Rbis, Rbm8a, Rbp1, Retsat, RGD1561181, Rnd2, Rpl10a, Rpl12, Rpl29, Rpl39, Rps11, Rpsa, Rrp7a, RT1-Da, Sar1b, Scarb1, Sdf2l1, Sdf4, Secisbp2l, Selenop, Sephs2, Serf2, Serpina3m,
Serpina3n, Serpind1, Serping1, Serpini2, Sert1, Shmt2, Sigmar1, Slc22a7, Slc25a10, Slc25a30, Slc27a2, Slc34a2, Slc39a4, Slc6a13, Slpi, Smad5, Smpd1, Snrnp27, Sparc, Spp2, Srd5a1, Ssna1, Ssr2, Stac3, Stard10,
Stat2, Stmn1, SULT1C1, Sult1e1, Sult2a1, Swi5, Tacr1, Tagln2, Tfrc, Thap3, Timm8a1, Tln2, Tmbim6, Tmed2, Tmem14c, Tmem150a, Tmem176a, Tmem50a, Tnfrsf9, Trib1, Tsc22d1, Tspan12, Ttc1, Ttc13, Tubb4b,
Uqcc2, Uqcrc2, Urah, Vegfa, Vim, Vps25, Vps51, Vtn, Wbp2, Wfdc2, Yipf1, Zfhx4, Zfp36l1

Gene list: Pyrazinamide-1500 mg/kg in CMC-Rat-Liver-5d
